formononetin
Homo sapiens, Harmonizome dataset LINCS L1000 CMAP Chemical Perturbation Consensus Signatures

A member of the class of 7-hydroxyisoflavones that is 7-hydroxyisoflavone substituted by a methoxy group at position 4'. (Chemical Entities of Biological Interest Ontology, CHEBI_18088)

Set type: small molecule perturbation
Association: gene-small molecule associations by differential expression of gene following small molecule perturbation
Measurement: gene expression by L1000 assay

Increased expression (2):
- SNAP25 (synaptosome associated protein 25)
- TRAPPC3 (trafficking protein particle complex subunit 3)
